Fate Linked Developmental Origin GSE97802 1
Mus musculus, Enrichr library RNAseq Automatic GEO Signatures Mouse

Study: GSE97802
Set type: genes differentially expressed between conditions of a GEO RNA-seq study

Up-regulated or higher (250):
1700001O22Rik, 1700025G04Rik, Acot7, Acsbg1, Adora2a, Ahnak, AIM1, Ap1s2, Apobr, Arid3a, Armc7, Arsb, Asap2, Asrgl1, Atf6, Atp2b4, B4galt5, Baiap3, BC035044, Bcl2a1b, Bcl2l1, Bhlhe40, Blk, Bspry, Calm2,
Calm3, Capn2, Ccdc50, Cchcr1, Ccl4, Ccl5, Ccr2, Ccr5, Cd160, Cd38, Cd44, Cd7, Cd74, Cd82, Cdk5rap3, Cers4, Chpt1, Chst11, Chsy1, Cldnd1, Cntnap1, Cobll1, Crip1, Crmp1, Crtam,
Cst7, Ctla2a, Ctla2b, Ctsd, Ctsw, Cxcr3, Cxcr5, Cysltr2, Dock5, Dok2, Dstn, Dtx3, E2f2, Edaradd, Efhd2, Ehbp1l1, Eif4h, Endod1, Entpd1, Eomes, Evi2a, Ezh2, F2r, Fam204a, Fbxw8,
Fcer1g, Fgr, Fut8, Fyn, Gabarapl2, Gdf11, Gem, Gfod1, Gimap4, Gimap7, Gm11573, Gm3468, GM42742, Gng2, Gnptab, Gpat3, Gpr160, Gpr174, Grap, Gsap, Gzmb, Gzmm, H1f0, H2-Aa, H2-Ab1,
H2-Eb1, H2az1, Hcst, Heatr9, Hells, Hip1, Hmgb2, Hopx, Ifitm10, Ifng, Il10ra, Il10rb, Il12rb1, Il12rb2, Il18r1, Il18rap, Il2rb, Inppl1, Iqgap2, Irf8, Itga1, Itgal, Itgb1, Itgb2, Itm2a,
Itpripl2, Katnb1, Klra13-ps, Klra14-ps, Klra7, Klra9, Klre1, Klri2, Klrk1, Lax1, Lgals1, Lgalsl, Lpin1, Luzp1, Ly6c1, Ly6c2, Man2a1, Map3k8, Mapre2, Ms4a6d, Mtch1, Mx1, Myadm, Myb, Myo1f,
Nbeal2, Ncald, Nek7, Niban1, Nkg7, Nod1, Nptn, Nradd, Nrarp, Nsd2, Nsmaf, Ntng2, Nudt4, Osbpl3, Pdgfb, Pglyrp1, Pik3ap1, Pik3cg, Plcd1, Pld2, Plek, Plxnd1, Pogk, Pop4, Pou6f1,
Ppm1j, Ppp3cc, Prdm1, Prr13, Ptpn12, Ptpn4, Ptprj, Rab8b, Rap1gap2, Rap2a, Raph1, Rgs1, Rhoc, Rnf138, Rnf166, RP23-145I16.3, Runx2, S100a6, Samd3, Scpep1, Sla, Septin11, Serhl, Serinc3, Serpinb6b,
Sh3bgrl, Slamf7, Smad3, Smpdl3b, Snx10, Soat2, St3gal4, St3gal6, Stard10, Stk39, Sub1, Sypl1, Sytl2, Sytl3, Tasl, Tbc1d9, Tbkbp1, Tbx21, Tcf19, Tedc1, Tfdp1, Thap3, Tm6sf1, Tmem163, Tnfrsf1b,
Tnfsf10, Tnfsf14, Trim37, Trip4, Tspoap1, Ttc39b, Txn1, Txndc5, Ube2g2, Unc119, Unc119b, Unc93b1, Vim, Vsig10l, Wdr95, Xcl1, Rad51, Ybx3, Zbtb7b, Zcchc18, Zdhhc2, Zeb2, Zfhx2, Zfpm1, Zyx

Down-regulated or lower (250):
Tgtp2, Herc1, Pik3ip1, Rere, Slc6a19, Ext1, Ikbke, Igf1r, Kcna2, Trrap, Cnksr3, BC106179, Slc35e2, Dync1h1, Zbtb20, Itpr2, Pdp2, Setx, Gm45234, Birc6, Rnf213, Setd1b, Pagr1a, Prickle1, Bcl9,
Abca3, Usp24, Pkd1, Bltp1, Ncor2, Ap3m2, Lef1, Ampd1, Ep400, Mdn1, Ptov1, Lcor, Ccdc22, Gm12185, Ncf1, Insr, Snapc4, Lrrc75b, Inpp4b, Dapl1, Mycbp2, Rapgef4, Krabd3, Vipr1, Actn1,
Usp28, Trav4-3, Arhgef11, Hectd4, Eng, Matk, Dennd2c, Ldlrap1, Med13l, Tmem50b, Igfbp4, Dnm2, Ggt1, Ntrk3, Sipa1l1, Atp8a1, Abcc5, Thra, Cnn3, Cxxc5, Tmem245, Polr1a, Galnt6, Rictor, Rps6ka2,
Galnt9, Ramp1, Sesn1, Pacs2, Ranbp6, Mapk8ip3, Bend7, Nfrkb, Lypd6b, Eml5, Arhgap29, Camkk1, Vps13d, Elovl6, Prkd2, Appl2, Plekhg2, Man2a2, Urb1, Rgmb, Gprasp2, Scml4, Nfix, Trib2, Tmie,
Qser1, Slc17a9, Rai1, Bicra, Map3k14, Xkrx, Ppp1r13b, Pde4b, Ifi213, Gucd1, Irgm2, Sptbn1, Pmepa1, Bambi-ps1, Bach2, Mtss1, Stat6, Lman2l, Akap13, Arhgef12, Nedd4l, Slc25a23, Gbp4, Cux1, Herc2,
Etv3, Ndrg3, Emilin1, Abca7, Kmt2a, Patj, Ankhd1, Tbl1x, Gbp10, Zbtb40, Tle1, Cnga1, Rflnb, Numb, Fastkd1, St8sia1, Bend4, Ubr4, Cep164, Gbp9, Scarb2, Galnt4, Ap2m1-ps, Gria3, Dstyk,
Trpm1, Spred2, Acvrl1, Kif13a, Rapgef6, Lrrc1, Stx1a, Gprasp1, Tgfbr3, Pde3b, Pecam1, Il6st, Tlr1, Mfhas1, Grm6, Rab3ip, Gprc5b, Pank4, Focad, Itpr3, Tmem131, Ccm2, Huwe1, Gsn, Pip4k2a,
Itk, Kif1b, Prickle3, Csrnp2, Adcy6, Ago3, Slc12a7, Foxp1, Idh2, Rcn3, Eeig1, Sft2d1rt, Peli1, Ppp1r12b, Vps13c, Akt3, Sfmbt2, Als2cl, Vps13b, Pck2, Atm, Tpcn1, Dag1, Gm7334, Macf1,
Plekho1, Sorcs2, Gramd1a, Gm18588, Kmt2c, Raver2, Ggt5, Cep97, Notch1, Ifngr2, Rev3l, Bcl9l, Plekha6, Mturn, Sh3bp1, Treml2, Foxk1, Ets2, H4c18, Ppm1k, Afap1, Tgtp1, Tdrp, Sh3bp5, Akap8,
Acvr1b, D2hgdh, Heatr1, Dzip1, Gm15470, Plaur, Ift80, Tnrc6b, Ccr9, Dop1a, Usp6nl, Ttc3, Slc28a2b, Smad1, Utp20, Maml3, Ldlr, Hmgxb3, Il6ra, Tet1, Numa1, Gvin4, Trnp1, Cd72, Ptch1
